GSE107894 Metformin Visit1 Hs Adipose
Homo sapiens, Enrichr library Diabetes Perturbations GEO 2022

Study: GSE107894
Set type: genes differentially expressed in disease samples or models against controls
Resource: https://appyters.maayanlab.cloud/#/Gene_Expression_T2D_Signatures

Up-regulated or higher (111):
HLA-DRB4, NKAIN2, C1QTNF4, MEI4, JCHAIN, FOXH1, MEX3A, TP53TG3D, SH2D1A, LMO1, MATN4, HEPHL1, TEX26, ZNF98, F8A1, MMP13, CH25H, TNFSF18, PM20D1, KRT5, DCAF12L2, GABRB2, TVP23C-CDRT4, NPIPB6, GTF2A1L,
SIRPD, CRISPLD1, ZC2HC1B, TMEM265, CCL8, CLEC4G, KDM4D, CFAP65, PRG2, INSRR, GPR21, OTOF, ADCYAP1, CCDC54, PTGFR, TUBB2B, SLC27A6, DDI1, NR2E1, PTPRCAP, KCNJ1, IGLL5, CD200R1, MMP12, NRXN2,
CHST8, CLEC4F, PTH, SLC18A2, OR3A2, FSTL5, P2RY10, CD207, ASTN1, FAM177B, PGAM4, SLC2A2, CNTN6, CSNK1A1L, TREML4, TDRD15, SYCE2, GPC5, SOX21, NLRP2B, GZMA, DPP6, CMA1, KCNMB2, SPDYE18,
OR2F1, PAX3, CD2, MALRD1, RSPH14, CLCA4, CLDN10, USP17L11, HSD3B2, HSPE1-MOB4, APLN, GPR174, TEX29, RBM46, ADGRE3, NPIPA3, GZMM, PLAC8L1, TPSD1, TIGD4, TMEM35A, BAMBI, TAL2, EFHC2, MS4A15,
TMEM255A, LY75-CD302, HTR7, CLUL1, HLA-DOB, LPAR5, HDC, NEFH, LIPI, RRH, GNGT2

Down-regulated or lower (136):
ABCC8, ADH6, ADH7, AMIGO3, ANKK1, APCDD1L, AQP4, AUNIP, AVP, B4GALNT1, BARX2, BEND4, BIK, BMP3, CARD9, CCNB2, CCR3, CD177, CDH2, CDSN, CEND1, CENPA, CFAP52, CHIT1, CHRNA3,
CHRND, CNFN, CPA1, CPSF4L, CXCR5, DBH, DES, DLGAP3, DOK7, DUOXA2, EIF4EBP1, F8A3, FAM81B, FCN3, FGA, FGF17, FGG, FHOD3, FOXC2, FOXL1, GABRG1, GDPD2, GFRA3, GIMAP1-GIMAP5, GNRH2,
GOLGA8T, GPR150, GPR50, HAO2, HIGD1C, HK3, HLA-DRB5, HMGCS2, HOXA1, IGSF9B, ITIH3, JSRP1, KCNE5, KCNH4, KCNN2, KCTD14, KIF20A, LCN10, LEFTY1, LINGO1, LIPT2, LTC4S, LY6G5C, MFSD6L, MUC4,
MYOM2, NAPSA, NCAPG, NCAPH, NEURL3, NPFFR2, NPIPB7, NPIPB9, NPPA, OR52B6, OR9Q1, PAH, PAQR4, PDCD1, PDZRN4, PGLYRP1, PKNOX2, PLA1A, PLEKHB1, PLXNB3, PNLDC1, PNPLA1, PROSER2, PSD2, PSRC1,
PWP2, RIMBP3, RIMBP3B, RLBP1, RNF17, RPL36A-HNRNPH2, SALL1, SCGB3A1, SDR16C5, SERPINC1, SFTPA2, SH2D4B, SHISA4, SLC16A8, SLC16A9, SLC45A1, SLC6A11, SOST, SPATA24, SPATA31F3, SPDYE17, SPDYE2, SPMAP2L, TBC1D3, TBC1D3C,
TPPP2, TRIM42, TRIM74, TUBA3D, TYRP1, VSIG8, WDR86, XIRP2, ZDHHC22, ZNF511-PRAP1, ZWINT
